Organism: Homo sapiens
Source: Enrichr library RummaGEO DrugPerturbations 2025
Set type: genes differentially expressed after treatment with a drug or compound
Resource: https://rummageo.com/

Up-regulated or higher (513):
CYB561 MOB2 DNAJB11 ACADVL CD55 GADD45A SEPHS2 RESF1 NBR1 PDIA4 PFDN2 CCPG1 TMEM156 KLHL21 CSF2RA CALR PI4K2A C9orf85 PPP2R3C STARD4 TFPI PSENEN ST3GAL1 OCLN CLDN12
SRXN1 UTP25 SLC3A2 ATP6V1E1 BORCS6 RNF14 UGCG LHFPL2 FBXO32 NCOA3 ATP6V1C1 WIPF3 SLFN5 LARP6 LYRM1 TES GALNT12 SPART TCP11L2 GOLT1A CHFR NDEL1 RRAGB TCEAL8 VEZT
DNAJC3 SPRR2D ZNF227 OSBP KYNU GPAT3 REXO2 CDK2AP2 CPT1A PCSK5 EPB41 HSPB8 HBA1 CARS1 MSTO1 OLAH PGM3 SEC63 ALG2 DLGAP3 RUFY2 ZNF875 MANF TM4SF19 HSPA9
TTC17 TAF13 STOX2 SEC61B EIF5 TP53INP1 GPRC5C AGXT PSMD7 SPIRE1 NIBAN1 SLC17A5 LYSMD3 TMEM144 TBC1D15 ADGRF4 EIF1 SEC61G SLC38A2 COA6 SSR3 AIFM2 DNAJC1 SLC22A31 NAGK
KRTAP3-2 ABHD4 LRRC23 GCNT3 PELO SNTB1 PSEN1 ATG4A JMY ERRFI1 ATP6V1G1 PLIN2 TCEAL9 LONP1 CCL26 TRIB3 YPEL5 CLINT1 ANO2 USO1 NQO2 ZFAND2A LENG9 OS9 NIPAL3
ECH1 DPP4 CANX UPP1 SULT1C4 SPHK1 ZIC5 CCDC149 SNX9 ZCCHC7 ASNS EIF2A ULK4 RPL36AL AARS1 GARS1 C9orf72 ATP6V1D CTSL HSPA5 HEXA HOOK2 PDIA5 KIAA0319 ATF4
ARL8A EPS8 SMOX HKDC1 SELENOM LONRF1 PIP5K1B ABHD3 ANKFN1 PTPRR SLC39A7 SRPRA TMBIM1 SLC35B1 PNPLA8 HNRNPH2 BLVRB RAB4B IGFN1 UBXN4 MIA3 CD276 SGK3 TMEM263 PTGR1
ATP6V0A1 IL36RN EPCAM ATP6V1H UFC1 SELENOK SORBS1 TUBA1A MMP1 CTSA TMEM208 AMPD3 CEBPG DERL2 HERPUD1 STPG1 ZMAT2 LYSET CAMLG EEIG1 RAB9A RNF13 KIF1A ERP44 TFG
TVP23C-CDRT4 RNF10 HECA CDK7 SERINC5 ZNF841 SRP54 SLC38A7 RAMAC MFSD1 PLAA AKR1C1 GTPBP2 TNNI3 RFFL MYZAP COPA WIPI1 SERINC1 DNAJC10 HLA-C METAP2 FGF4 SDCBP TLCD2
BSDC1 SEC24D WBP2 TCEAL7 ACSL1 HSPA13 MAPK6 FYRD1 AKR1B10 TPBG LPIN1 MMP10 IFT20 IDI1 PROK2 P2RX4 GADD45B CSGALNACT2 BEX2 TBX2 ACOX1 UBXN1 INO80B SLC6A8 BCAT1
DNAJC2 FMNL2 GFPT2 WDR45 NATD1 PNOC RDH10 COL6A2 PIP4K2C ZFAND5 RPS6KC1 SC5D ST6GALNAC4 ARHGEF2 TBC1D7 SESN2 CHRM4 ITGAX LURAP1L IBTK GALK2 NAT8 IDH1 CLDN4 MOSPD1
RNASE4 NDRG4 RAB39B TIRAP CCN3 EGFL7 HEMK1 RRAGD RNF113A WARS1 STC2 MKNK2 SFTPA2 ANGPTL4 KCNK6 ATG13 ACE2 NUCB2 IFI16 LZTFL1 SPOCD1 ZNF283 GHITM PLEKHA3 ERP29
IFRD1 CEBPA SARS1 MMAB MFF FCMR ZNF697 CHMP4B SFT2D2 IL33R CXXC1 TMEM50B HSD17B14 BLOC1S2 SDF2L1 APOL2 CSTB CEBPB RWDD2A ATP9A SSR4 CLIP4 TNFAIP8L2-SCNM1 INSIG1 ARFGAP3
OGT VPS9D1 GAREM1 CRYAB SERP1 TTC39B RBM34 FKBP11 XBP1 ERO1B LRIF1 CASP4 NRBP1 COL6A5 CYP51A1 SYF2 TXNDC11 SPINK1 COPB1 IGDCC4 C14orf119 MLKL IFITM5 KLHL35 IGBP1
KIF21B FICD GOSR2 CT45A1 RND3 GFPT1 MORF4L2 OSTC CALCOCO2 TPRX2 PPP1R11 APOL1 RIPK2 TRIM43B TMEM39A NCR3LG1 DHRS7 AP1AR HMGCR PDIA6 GCNT2 SOD2 SLAMF7 SEC23B GABARAPL1
SERPINB8 CFAP73 TERF2IP PPIB GMPPA SEC11C HS1BP3 RBFOX3 SEL1L IGFBP1 KCNK1 CREB3L4 PCK2 UFM1 CALCOCO1 PRSS16 PAQR5 TIMM17A CHST1 COXFA4L3 RAB5A CHAC1 DUSP11 CLU CRELD2
MRAS NR0B1 CA12 STBD1 PPARG CHPF EFNB2 C1orf94 GOLGA8B ITM2C ERLEC1 TDP2 MLLT11 HMOX1 RNFT1 RUFY4 NSDHL HDHD3 CTSD ATL1 KPNA7 MAP1LC3B RHBDD3 EDEM1 PJA2
LARP1B SNAPC1 UBXN8 NOP10 CASP7 UBA5 ZNF622 WNT9A RETSAT ALKBH3 PABPC1L PSMC4 NANS SPRYD3 ODR4 BRF2 BHLHA15 NDUFAF1 ACD EXOC1 RHOF PDIA3 PLPP5 CYSTM1 GMPPB
CLCN3 BTG1 PLTP ANXA1 CD63 RNF185 MACO1 AADAC HLA-E OSTM1 NTN4 VSIG2 NID2 MSMO1 SLC66A1 ZSWIM7 SPX SLC33A1 ADAM17 LDAF1 YPEL2 HEXB DHDDS VPS28 AAK1
SYVN1 MC5R TOM1 ADORA2B ARF4 TAX1BP1 HSP90B1 FRG1 SARAF GIPR ADRM1 VCX3B HYOU1 CLCN7 TMEM53 PARM1 DAZL PLEKHM1 CYB5R1 HMGCS1 SELENOS ARMCX3 SOWAHC OSGIN2 NDRG1
ATG12 NRIP3 PLAUR FAM25G TMEM167B FAM219A RAB1A RNF181 ATP6V0D2 SLC20A1 RBCK1 DNAJB9 SLC38A1

Down-regulated or lower (943):
NT5DC2 HOXB6 PIDD1 KNL1 SKA3 FGF23 CCDC85A NBEAL1 DBF4B DONSON ZDHHC12 FOXM1 ANLN MTBP LDHA GRAMD1B ALPK2 COL8A1 HMMR SFPQ CIC CCDC144A LRCH1 ANXA8L1 TFDP1
AMOTL2 PDZK1IP1 CHD4 HOXB5 UPK3B NUP98 PCNX1 LRIG1 BCL2L12 NLGN2 JADE2 ANTXR1 HIP1 CNTN1 FAABTP SPECC1L PAPPA HCN2 TACC3 G2E3 NUP62 FAM163B NF1 RBM15B KIF22
ATRX DENND3 TENM3 TUBG1 SMAD6 C1orf116 PLD2 WDFY3 MLLT1 ITGA10 BANK1 CASP8AP2 NFIA TNS1 ELFN2 ATN1 ATP8B1 NUP153 GPRIN2 INPP5J BIRC6 TMPO C5 BRSK2 KCNH1
ZBTB18 BCOR FANCB SPATA20 MFNG CPAP SLC44A2 NXN TPM4 SEMA6B TENT4A FBXO5 SMCHD1 AGBL5 TCF25 MTOR PDE4B USF3 CNTNAP1 ZFHX4 FGFR4 GLIS2 DNAH2 OLFML3 ZBED6
RAD54B EME1 TNS2 MUC6 SKA2 PDE1C CLTRN EPS8L2 EZH2 SUV39H1 POLE SGSM2 CCR7 KIAA0825 CAMKK1 LIMCH1 NECTIN2 TM4SF4 NCAPG TRIM17 MST1R MXD3 MTCL1 TMEM107 KIF4A
MICAL3 CCNB2 CXCL10 CENPF SUGP2 NSD1 TMEM168 PRMT1 PLEKHG2 CTCF LCAT SLC2A4RG CSGALNACT1 CRIP2 PDE10A TANC2 RFPL3 GLIPR1 ALDH1A1 HDAC4 ATF7IP NUP160 SFMBT2 COL5A2 KIF20A
KRT18 CCDC80 KIAA0586 XPO1 MEX3A KMT2A MYOF MYPN FAT3 KMT2E HEXIM1 HNRNPUL1 JPH4 KIF15 ITGA2B C1QTNF6 ATP8B3 PDGFB COL4A5 PDE8A SFXN2 CDCA2 S100A4 CEP55 PHF20
HYAL2 SCLT1 CCDC74B MPP2 DCBLD1 ARHGAP23 DYNC2I1 AUTS2 DIAPH3 BUB1 NSD2 TMEM131 PLXNB2 SERPINA9 USP13 PCSK7 PYROXD2 MAP4K2 SGSH SEMA3A SMC4 THBS1 LTBP3 PTPRS H1-7
NEIL3 ADGRB2 MYO10 SLC39A10 EGFL6 E2F8 HCFC1 STMN1 PRAG1 C1QTNF3 DCDC2 VPS13B CASKIN2 ARHGAP33 CENPO CDCA8 SLCO1B1 NEDD9 IFT122 NEURL1B H1-0 ARHGAP19 CENPL SBNO1 TNFAIP2
NUP205 MYH10 PSRC1 CMIP HERC2 IQGAP3 CCAR2 MELK FAM81A EPOP VANGL2 CCNA2 PRR22 ARID1A ANO9 COL7A1 KLHDC7A IRS1 TFAP2C BCAM CYFIP2 CCNB1 SGO2 PARD6A MYLK2
UBR5 AURKB EFEMP2 CDC7 ITGB4 CCDC85C MYCBP2 RUMY3 SOX2 ACBD7 CBX5 CKAP2L CTDSPL2 SLC25A15 PDXK SPEM3 RTTN GRK6 CEP192 ZBTB38 GTF3C1 MAP3K14 MEPCE CPNE4 CEMIP2
GEN1 SH3BP1 PCNX3 RPS6KA1 PITPNM1 TREH DCAF6 NCAPG2 SRCAP PDE7A SMTN TESMIN C1orf159 PARD3 SNRNP25 AURKA HMGB2 MAMDC4 ECT2 NISCH MYLK IL21 PCED1B PIEZO1 NBPF10
NR3C1 UBE2C CDKN3 CEP135 NPY4R2 PTAR1 PIAS1 MAGI3 ARSI PADI1 ADARB1 PRRG3 METTL21C SEZ6 NASP SMAD2 PHLDB1 GSK3B NUP50 NHS TRAPPC10 KCNH3 ATRIP CELSR2 SPC25
DIO2 EVPL PBX3 NBEAL2 FANCD2 SUPT20HL2 KIRREL1 NRF1 TKT AP2A2 TICRR DEPDC1 PAXIP1 USP6NL POLK PBK PKP2 DPYSL5 LRRC71 SETBP1 FANCI SKIDA1 ISYNA1 FANCC DBF4
FN1 TAC4 SUZ12 PROSER3 HASPIN ESPL1 PHIP RASSF10 DLGAP1 KIFC1 EPPK1 KAT2B RTEL1 DGKA NCKAP5 C4BPB TOB1 SGCD CUL9 RHPN1 RACGAP1 SUSD2 ATP10A BMP1 CNTLN
SRRM2 PRSS23 BNC2 SARS2 USP37 ERC1 LRP6 OIP5 SUV39H2 RNF19A BOD1L1 RDM1 SOX9 DNA2 RFWD3 TEF FIGNL1 CDC25C RRM2 SPDL1 PCGF2 RECQL4 COQ2 RHOBTB2 PKN3
AGRN DEPDC1B ZNF117 PIMREG ZC3H12A MMP24 MKI67 C21orf58 SIM2 NBEA PRRC2A PSG5 P2RY2 TBC1D9B DIDO1 PPL SGO1 RAD21 NEK2 CNN2 DIRAS3 SEMA3F MTA2 MISP SLC37A4
NBPF19 SYNE2 JRK TBCD RUMY2 E2F2 HDAC7 PLCE1 VPS13D SMIM29 BLM NCR3 PLD5 LMO4 INHBB CLEC16A TAF4 KLHL36 ARSJ ADGRL1 XRCC1 NDOR1 MPRIP ANKRD50 JPT1
HSD3B7 HSPG2 TAGLN MYRF ASRGL1 TONSL CLTCL1 LRRC37A3 KIF18B KLHL13 CENPE CCNE2 BAAT ADAMTSL4 DNMT1 NUSAP1 TP53I11 FAM111A RFX7 SPDEF HAUS5 EDN1 TSGA10IP HERC1 NDC80
TERT AKT2 TNS4 ICAM4 CIP2A CCDC14 BDNF CEP72 EPHA2 TRIP10 ZMYND10 NOTCH1 HROB LRCH4 SAPCD2 CDC42EP3 CHD8 CLOCK CHD9 BPTF SLC17A2 ARHGAP11A PROCA1 KIF11 TBL1X
NDE1 RGS3 KIF18A DST ROCK2 SYNPO KIF14 TFAP2A SOCS6 PDE7B PRP4K CNTRL TROAP FGFR3 PDE8B BIRC5 PDLIM2 BTBD6 IQCC NOVA1 VXN EGLN1 PCDHA4 IVNS1ABP WWC1
NCOA5 ARHGEF39 GPRIN3 TEAD1 LMNB1 TRABD2A AXL LAMA5 FGFBP1 NUP62CL BCL9L UACA TAOK1 GPR162 DEPDC7 FBF1 ST3GAL5 KMT2B USP22 KIF20B STMN3 MIOS FGF20 KRI1 KIF1C
INCENP RASSF7 PI4KA WDR90 SYT13 ERLN MED13L PDE4D CD24 SH3RF2 ANKRD2 CKAP2 GAS2L3 FBXO43 PROKR1 ATAD5 ARID2 SKA1 NR5A2 NUF2 HAS2 ETF1 ITGB6 DLG1 ZBTB20
RORA ADGRG6 DMBT1 BTBD3 HOXA3 MASTL DCAF15 TOP2A HIRIP3 MEIS2 TYMS SYMPK KNTC1 STXBP4 BRIP1 DMPK CABIN1 BORA CHD6 SPTB SLC25A3 NAA15 ZNF608 CDCA3 PITPNM3
RAB15 EPX MORC4 CBLN2 TMEM210 DRD1 STAG3 ZGRF1 ZBED2 LAD1 PDLIM5 ASPM HOGA1 C2CD3 MUC3B POC1A HUWE1 CDC20 BICC1 PRR30 THRA SCARA3 SACK1D SLC22A5 CDCA5
RTKN2 CDK6 STARD8 EFHC2 SPC24 UCN2 FKBP10 NAPRT DAGLA BTBD7 EDN2 ASIC1 MYH16 EML4 KIF24 WDR76 MIS18BP1 FIRRM CSPG5 SYTL5 ARHGEF35 RBM10 CDK5RAP2 FBLN2 PER2
DLGAP5 SORL1 TUBB NRM CELSR1 EMP2 ODF2 ABI3BP TRPM6 GLCCI1 CANT1 CHAF1A ERCC6L2 COL21A1 MMP28 NUAK2 SLC12A4 TIMELESS TUBGCP6 BRCA2 CDKN2C GPR137 GLI2 CADM1 SLX4
RCCD1 PRKX TRRAP AHCTF1 MTSS2 LOC102724428 RNF213 PLCG1 PTGER4 TMEM184A HOXA13 FBN2 INAVA IL11 MYORG BLTP1 CCND3 SPRED1 SP3 ICAM5 PRPF38B CXCL9 TPM2 NCAPD2 NES
TGOLN2 DDX23 CCDC198 ARID1B FRYL MUC17 CACNG4 NCBP3 XRCC2 CDH24 TCF19 GTSE1 CENPW APLP1 PALLD MDN1 KCNJ3 USP24 PCNT TRPC6 BUB1B URB2 IFFO2 KIF23 CKAP5
SIN3A ACOD1 KLHL22 POLR2L PDZD8 ZSWIM5 ERCC6L CYP2S1 RAD54L DROSHA SUFU ASH1L MCM8 TRIP13 SPAG5 PADI3 PRPF8 SCAI SRGAP2 KAT2A RUMY4 ABCA12 ZNF618 GALNT1 SNAP25
MAMLD1 NUDT1 PARD3B ASXL1 TRPA1 EFEMP1 SLC4A2 TMEM106C PLK4 PBX2 CHD3 PLCB3 MYBL2 UBA2 KLF12 SLC25A13 SHROOM3 HNRNPL UBTF PLK1 SLC25A23 SLC12A9 NCOA6 SREBF1 USP34
CDK1 CLSPN PLEKHG3 DOK4 PER3 PRIM2 FZR1 MND1 HMGN1 MYBL1 JADE1 LRRIQ4 KRTAP5-7 MGAT5B ANKRD33B RHPN2 PARPBP MNS1 IGF1R NFYA MATCAP1 RBMS3 LRIF1 SETD1A ACTR1B
PKP4 HMGXB4 MSRB3 RGS12 FAM110A FRMD5 LCORL ICE1 KMT5C TOPBP1 CTDSPL TCF7L2 FSTL3 NLGN4Y MLANA PRICKLE2 PHF19 CCNF ADM5 SLC4A8 SF3B3 RIPK4 BAZ1B FRAS1 EPHB4
PRPF4 WDR62 MATN2 FZD8 DPY19L2 FST PIEZO2 OR52K1 POLH SLC12A7 HSPA2 AHDC1 TRIP6 AIF1 PIF1 KRTAP5-11 SAMD12 RAD51AP1 SERPINA2 PWP2 GRIN2B MEIOC FANCA SP4 STRN4
CEP295 ZIM3 SMC1A CAND2 ILF3 SLFN13 C12orf75 JPH2 MED12 PROC TPX2 PRC1 CDK16 ITPRID2 SRSF6 TTK HMX2 UBR7 OBSCN INTS3 TSC2 ATP23 NEK6 STK32B TIPE1
H2BC4 GAL3ST1 HECTD2 STK39 TNPO2 AKAP5 ATAD2 CNKSR2 PRKCG FCAMR ICMT ZNF185 LTB SRRT CPSF6 MBD4 MAML2 EHMT1 ESCO2 MALL HJURP IGSF11 FANCM H2AJ C8orf58
ACAP3 DHDDS MYO19 PRR11 CENPA CAVIN2 ZWINT ETS2 NCAPH PLCB4 UNC5CL ADCY6 GSE1 TRIO SEMA4D TBX18 CCDC102A AUNIP ZNF107 DHX15 SLC24A5 UPK1B PADI2 ACACB MCM10
CD70 KIF2C CHERP MUC5AC KRT80 NCAPH2 PTTG1 MECP2 STIL GPSM2 WDR97 NREP CCN2 MACF1 RNF207 SPAG6 DYNC2H1 CALM3

Gene set: GSE168797 2 V 0 CANNABIDIOL HUMAN
Study: GSE168797
